# BRD-K17675814

Organism: Homo sapiens
Source: Harmonizome dataset LINCS L1000 CMAP Chemical Perturbation Consensus Signatures
Set type: small molecule perturbation
Association: gene-small molecule associations by differential expression of gene following small molecule perturbation
Measurement: gene expression by L1000 assay

Increased expression (272):
GUSB, LAMA3, USP29, CETP, HSD17B2, LYVE1, PTHLH, LILRB5, GRPR, ABCA12, SMCP, MARCO, F2RL3, FSCN3, BCHE, FOXO4, CLN8, TULP2, TEX2, TPP1, NCALD, TNXB, ZFAND6, PEX2, PROX1,
IST1, ATP6AP2, FOXL2, AMMECR1, PLA2G1B, SSTR3, EFNB1, PIK3C2B, VPS4B, ILKAP, DUSP21, OPRPN, PRG3, C7, SYT13, CNIH4, EXOC6B, ETV5, TERF2IP, SLC25A28, WDTC1, NARF, ARHGAP25, ITGA9, CDH17,
OR10J1, MARK3, ATP6V0D1, DAPP1, SGCG, ISOC1, CLEC1B, BTN1A1, NPC1L1, ADAMTS12, TSHZ2, OXTR, ACACB, OCM2, OR3A1, QSOX1, TAS2R13, EPX, CRYGB, SIRT4, DOK2, RDH5, FAM163A, DLK1, SIGLEC1,
SNX29P2, PYHIN1, IFNA14, CDK12, NTNG1, PCK1, VASH2, NAP1L1, SERPINB7, EFCAB14, PTDSS1, CA1, AP1G1, CHRNB4, BSDC1, PLAAT1, NDP, LRRC37A3, CCDC71, GP6, CHD2, PPIP5K1, OPN1SW, WDR26, FLRT1,
KRTAP2-4, PTPRH, FCN2, RPUSD2, PLAC1, PDHA2, ZNF701, SYK, OR3A3, GPRASP3, IL17RA, SUMO1, SEC24C, UQCRB, ENGASE, CDK5RAP1, TAAR5, AADAC, ALDH9A1, RPS6KA2, COLEC11, SCUBE3, INHBC, OR2C1, VEZT,
BPNT1, TTC23, UBQLN2, USP53, ANGEL1, NPPB, UGT2B15, DHX16, GFM1, CLEC11A, MFSD11, ABCA3, SLC6A2, LY6G6C, AIPL1, IL13RA2, TBC1D2B, TAOK1, MYDGF, SOX3, INPP5B, INSM1, SNRNP35, TSPAN5, GRIK2,
OLIG2, WT1-AS, PCDHGB6, CYP3A7, YY1AP1, SDC3, TAS2R1, UNG, ATP6AP1, KLK5, AUP1, IL6R, ECM1, TMEM53, EFNA1, DOHH, CFTR, NR5A2, CDON, KCNA1, TNFRSF8, MTMR8, ASB4, MC5R, CYLC2,
PRRC1, CFDP1, MAP2K7, VPS39, KCNJ10, HECTD3, ZNF212, CHAT, RNF34, CNTN1, ASPHD1, SEMA6D, UBN1, WDR7, C6, CLEC4M, KATNA1, OR7A17, OAZ2, GRIN2A, MKRN1, LINC00588, PMCH, CTSA, MYO7B,
VENTXP1, ZNF223, BRD2, MROH7, OS9, MAN2B1, ASS1, STXBP5L, SDF2, VNN1, GS1-600G8.3, EPO, GRM7, MOGAT2, GTF2H3, SCPEP1, POLR1B, HOXD1, RIMBP2, BNIP3L, HAND2, FETUB, RPS6KA6, BRD7, COL17A1,
SLCO5A1, SCN9A, CPT1A, PRG2, SRSF4, CRYBB2P1, JAM2, CNR2, ATP6V0C, PLXNB3, INHBE, EIF4A3, KCTD2, ZNF324, GSDMB, TREML2, ICMT, EDC4, NEUROG3, ATG3, FGF20, MMP20, GPR19, ZKSCAN4, CCNF,
SERPINA5, PGK2, TACR1, ZNF440, KLHL25, VIP, PCDH11X, EPS8L3, HOXC5, THRB, TPH1, FILIP1L, BTBD18, DPYSL3, VPS4A, AKT1, ICAM5, ALOXE3, CLK3, FLCN, NLGN4Y, KLHDC8A

Decreased expression (190):
MAL LYPD3 GPRC5C PDS5B UGGT2 NXN UBL3 PTGES S100P PALLD SLC37A1 BBOF1 SMAD7 RCBTB2 PHF11 PPP3CA ZNF33B PTPRM SLC25A13 KIF5C DHRS12 GPR65 BASP1 ANKRD26 ATP7B
FABP5 CCP110 CLDN4 PSMD14 ZNF43 TACSTD2 CDK2AP1 TRPC1 GALE CCDC92 PARN TRDMT1 CPLANE1 PLEKHA5 KLF12 GMDS CD48 ALX1 PTEN TNFRSF14 MOK NKX3-1 CRH LINC00472 COCH
STK24 MXRA8 TPM1 BMPR1B TCF7L2 ASAP2 SNCAIP C3orf18 FOXC1 SAXO6 OGFRL1 EYA2 CSTA PUDP HES1 RPS27A TGFBI NOTCH3 CIAO1 DENND1A TMEM267 KAZN MLLT10 CYBA SEPHS1
ADGRA3 ZNF91 IFT81 WEE1 SLC41A3 ENTPD1 LY6D SYDE1 LAMC1 NUDT4 TYR MSMB HOOK2 SKI PAPPA2 ZNF593 MALT1 AKR1B1 SLC22A4 NHP2 PSMB7 FAM216A LRRC1 EFEMP2 RHOB
CORO2B PIERCE1 HS1BP3 NRL GRSF1 IPO5 KYNU PIGB LXN PTPRD KHNYN CRNN ZNF37BP CAPG VRK2 FAM149A PSMB9 FBXL2 TBC1D2 POSTN PTER BCL7B KPNA3 ID1 ASB13
CD244 TBC1D1 NT5C2 CTNNBIP1 ID3 CCNB1IP1 NTM LOXL2 LHX1 FGF17 MUC4 NQO2 ABCA11P METTL9 MYCL MERTK PGGHG MAGI2 LAIR2 FAM171A1 RAB20 RAI14 DIMT1 TSPYL4 ARPC1A
MAGEA4 ITGBL1 TZMP1 PIP4K2A NEK4 UNC45A E2F5 MFAP2 TCL1A PITX1 DLG4 CA14 EXTL2 SORD PMS2P5 KDELR3 NACC2 NEIL1 MUC5AC CHD7 PARP3 LILRA3 BCL7A SVIL RANBP1
GCFC2 CRISPLD2 IL5RA LARS2 ENPEP MYL5 ZNHIT6 RITA1 MRPL23 ANAPC13 IFIT5 VCAN MYL9 CHST15 KCNJ15
